Organism: Homo sapiens
Source: Harmonizome dataset Tahoe Therapeutics Tahoe 100M Perturbation Atlas
Set type: drug perturbation
Association: gene-drug perturbation associations by differential expression of gene following drug perturbation
Measurement: gene expression by RNA-seq

Increased expression (100):
FN1, HSP90B1, VIM, PABPC1, EFNA5, RPS6, TRIO, PTK2, GPC6, NALF1, PDE10A, PTPRG, MARCHF6, TMSB10, PTMA, DTNA, MT2A, PDE4D, HSP90AB1, NAV3, HNRNPA2B1, RASSF8, GNPDA1, ELL2, SMURF2,
LRRFIP1, SERPINE2, ZNF292, NUP58, STC1, KDM3A, IMMP2L, EXT1, HSPA5, SPAG9, SAMD4A, OGA, AKAP12, ERO1A, FNDC3B, CERS6, GAPDH, LPP, NDRG1, CNOT2, RTN4, SRPK2, RORA, CUL3, USP34,
RPS12, IGF2BP2, GBE1, PUM2, SBF2, LDHA, NAMPT, PSD3, KMT2C, RPL23, DST, PRRC2C, ANXA2, RPL31, SEC31A, PPP6R3, WAC, PKM, FLNB, TEAD1, NPAS2, RPS3, ENO1, UBR5, RPL26,
AFF4, DSCAM, WSB1, PLOD2, KANSL1, UBA6, HIVEP2, ZCCHC7, IGFBP3, RPL37A, YEATS2, KTN1, RACK1, NAP1L1, FMNL2, MYOF, ITGB1, CANX, RBM39, BRIP1, MATR3, GOLGA4, ABL2, ACTG1, DNAJC5

Decreased expression (100):
IGF2 ROBO2 NKD1 MAML2 EGR1 NAV2 SNX9 SEMA3A INTS6 FNIP1 CARD16 CDC42BPA TCF7L2 TBC1D22A ZBTB20 PTPRM RABGAP1L TENM3 SND1 SYT1 PRKCA CMIP GMDS RERE SLC38A2
ITGA6 SNTB1 SP100 JMJD1C TBC1D8 ARHGAP32 CALM2 ANKRD28 HDLBP AKAP9 MBD5 FRMD5 PHLDA1 PIK3C2A ERRFI1 ZSWIM6 CNKSR3 YWHAB DLG1 EZR LMO7 RPS8 MMAB ARIH1 HNRNPC
CPEB4 HNRNPK STK24 NPC1 SPTBN1 ARID2 HERC4 VCL SQSTM1 MYO1E HSP90AA1 ARID1B NF1 MYO5B RPL12 SOD2 KDM4C MYCBP2 SRRM2 STAT3 JARID2 DCBLD2 FOXP1 KAT6B ARFGEF2
EGFR WASF2 NCOR2 OSBPL8 PDLIM5 TAS2R14 PRKG1 AGAP1 AHNAK CALU RBM25 ZNF638 FAM107B LRBA LAMB3 CDK6 GFPT1 PCBP2 FTL KHDRBS1 RBPJ ANKRD12 ATRX CDC73 MBNL1

Gene set: Roxadustat_NCI-H596
Roxadustat perturbation in NCI-H596 cell line (Tahoe Therapeutics)
